Gene set: Niclosamide (olamine)_NCI-H1573
Species: Homo sapiens
Database: Harmonizome dataset Tahoe Therapeutics Tahoe 100M Perturbation Atlas
Description: Niclosamide (olamine) perturbation in NCI-H1573 cell line (Tahoe Therapeutics)
Set type: drug perturbation
Association: gene-drug perturbation associations by differential expression of gene following drug perturbation
Measurement: gene expression by RNA-seq

Increased expression (100):
- FTH1 (ferritin heavy chain 1)
- ERO1A (endoplasmic reticulum oxidoreductase 1 alpha)
- CES1 (carboxylesterase 1)
- FAM13A (family with sequence similarity 13 member A)
- NAMPT (nicotinamide phosphoribosyltransferase)
- TXNRD1 (thioredoxin reductase 1)
- SOD2 (superoxide dismutase 2)
- H1-0 (H1.0 linker histone)
- MKI67 (marker of proliferation Ki-67)
- TBC1D22A (TBC1 domain family member 22A)
- NGLY1 (N-glycanase 1)
- GCLC (glutamate-cysteine ligase catalytic subunit)
- LAMC2 (laminin subunit gamma 2)
- PLEC (plectin)
- MYH9 (myosin heavy chain 9)
- ARRDC3 (arrestin domain containing 3)
- BRWD3 (bromodomain and WD repeat domain containing 3)
- UBA6 (ubiquitin like modifier activating enzyme 6)
- RUNX1 (RUNX family transcription factor 1)
- LOC112694756 (uncharaterized LOC112694756)
- OGA (O-GlcNAcase)
- LANCL2 (LanC like glutathione S-transferase 2)
- HOOK2 (hook microtubule tethering protein 2)
- DDX17 (DEAD-box helicase 17)
- RICTOR (RPTOR independent companion of MTOR complex 2)
- SMAD3 (SMAD family member 3)
- FHIP1A (FHF complex subunit HOOK interacting protein 1A)
- RBPJ (recombination signal binding protein for immunoglobulin kappa J region)
- LAMB3 (laminin subunit beta 3)
- PTGS2 (prostaglandin-endoperoxide synthase 2)
- PTPN12 (protein tyrosine phosphatase non-receptor type 12)
- SEMA4B (semaphorin 4B)
- PTPRJ (protein tyrosine phosphatase receptor type J)
- AGO2 (argonaute RISC catalytic component 2)
- HELZ (helicase with zinc finger)
- TPD52 (tumor protein D52)
- CYP24A1 (cytochrome P450 family 24 subfamily A member 1)
- ZC3H11A (zinc finger CCCH-type containing 11A)
- SLTM (SAFB like transcription modulator)
- ZNF292 (zinc finger protein 292)
- ATP13A3 (ATPase 13A3)
- EEF2 (eukaryotic translation elongation factor 2)
- PPP6R3 (protein phosphatase 6 regulatory subunit 3)
- ELL2 (elongation factor for RNA polymerase II 2)
- TMEM165 (transmembrane protein 165)
- HNRNPU (heterogeneous nuclear ribonucleoprotein U)
- PHLDA1 (pleckstrin homology like domain family A member 1)
- CDCP1 (CUB domain containing protein 1)
- KANSL1 (KAT8 regulatory NSL complex subunit 1)
- ADAM17 (ADAM metallopeptidase domain 17)
- PRRC2C (proline rich coiled-coil 2C)
- RNMT (RNA guanine-7 methyltransferase)
- ANO6 (anoctamin 6)
- ITGB1 (integrin subunit beta 1)
- SPAG9 (sperm associated antigen 9)
- SUCO (SUN domain containing ossification factor)
- JMJD1C (jumonji domain containing 1C)
- ITGA2 (integrin subunit alpha 2)
- KMT2E (lysine methyltransferase 2E (inactive))
- MARF1 (meiosis regulator and mRNA stability factor 1)
- DYNC1H1 (dynein cytoplasmic 1 heavy chain 1)
- EP300 (EP300 lysine acetyltransferase)
- WDR45B (WD repeat domain 45B)
- MARK3 (microtubule affinity regulating kinase 3)
- ZFC3H1 (zinc finger C3H1-type containing)
- TSC22D2 (TSC22 domain family member 2)
- SON (SON DNA and RNA binding protein)
- PUM2 (pumilio RNA binding family member 2)
- ZFR (zinc finger RNA binding protein)
- UBE2O (ubiquitin conjugating enzyme E2 O)
- KDM2A (lysine demethylase 2A)
- MXI1 (MAX interactor 1, dimerization protein)
- GSK3B (glycogen synthase kinase 3 beta)
- BRWD1 (bromodomain and WD repeat domain containing 1)
- WDR26 (WD repeat domain 26)
- CSNK1E (casein kinase 1 epsilon)
- BZW1 (basic leucine zipper and W2 domains 1)
- YEATS2 (YEATS domain containing 2)
- TNIP1 (TNFAIP3 interacting protein 1)
- PPP2R2A (protein phosphatase 2 regulatory subunit Balpha)
- OSMR (oncostatin M receptor)
- RLIM (ring finger protein, LIM domain interacting)
- TNRC6A (trinucleotide repeat containing adaptor 6A)
- HYOU1 (hypoxia up-regulated 1)
- ETS1 (ETS proto-oncogene 1, transcription factor)
- KDM3A (lysine demethylase 3A)
- ZFAND6 (zinc finger AN1-type containing 6)
- SLC6A6 (solute carrier family 6 member 6)
- ARID2 (AT-rich interaction domain 2)
- KDM5B (lysine demethylase 5B)
- IFNAR2 (interferon alpha and beta receptor subunit 2)
- MYO1B (myosin IB)
- CSDE1 (cold shock domain containing E1)
- USP9X (ubiquitin specific peptidase 9 X-linked)
- ERRFI1 (ERBB receptor feedback inhibitor 1)
- PGK1 (phosphoglycerate kinase 1)
- PPFIA1 (PPFI scaffold protein A1)
- YWHAZ (tyrosine 3-monooxygenase/tryptophan 5-monooxygenase activation protein zeta)
- P4HA1 (prolyl 4-hydroxylase subunit alpha 1)
- KDM7A (lysine demethylase 7A)

Decreased expression (100):
GAPDH TMSB10 EGFR INTS6 PTMA S100A10 ACTG1 EGR1 RPL35A CST3 FTL CEACAM6 TPT1 CEACAM5 ARIH1 RPS25 ZSWIM6 PKM RPL31 PDLIM5 CD55 PTPRM HSP90AA1 KRT7 RPL37A
PHLDB2 RPS8 IFI6 HERC4 CAPZA2 B2M AREG RPLP1 HOMER1 S100P ANXA2 NSUN6 RPS23 CALM1 RPS3 RPS24 PDE4D CAV1 RPS29 CUX1 RPS6 ASPH VCL AGAP1 RPS27A
RPL34 WASF2 SLC38A1 LOC102724023 AGR2 RPS13 ENO2 RPL37 SCEL THSD4 EIF1 CCND1 SEC61G SLC38A2 EFNA5 EPS8 GNAS HMGA1 YWHAB KRT19 LDHA CAV2 RPS27 KDM3B CATSPERB
FNDC3B PATJ RPS12 FUS RPS17 GNB1 IMMP2L TNS3 RPL11 LPP TTC3 ENO1 CCSER1 RIMS2 IGFBP3 POTEF MYO1E GULP1 CMIP HDAC9 MYO1D HLA-B RPS14 RPLP2 S100A11
